Organism: Mus musculus (genes given as human orthologs)
Source: Harmonizome dataset GEO Signatures of Differentially Expressed Genes for Transcription Factor Perturbations
Set type: transcription factor perturbation
Association: gene-transcription factor associations by differential expression of gene following perturbation of transcription factor
Measurement: gene expression by microarray

Increased expression (426):
ADGRG6, CD38, HOXC4, HOXA9, DEDD, GABARAPL2, SFMBT2, KNDC1, HOXA1, GSTO1, MAEL, TADA1, ZNF800, DSG2, SH3TC1, MYO5B, AGPAT2, CGAS, TCAM1P, TEX13B, RAMP2, GGT1, DDAH1, PIWIL2, HOXA10,
MOV10L1, RBM47, CBX4, ANKS3, PTGR3, STING1, MEIS1, BMI1, TDRKH, NPTN, TMEM144, NRK, CTSZ, MSX1, PUS7L, HOXD13, ABCD3, CASP8, IER5, PPP1R3D, DRAM1, RIPPLY3, ADRB1, MRPL33, BOLL,
RAB6B, CEMIP, SEPTIN12, LIPH, PHLDB2, B3GALNT1, EPHA4, GRTP1, LAMA1, VASH1, FGF9, HOXC9, CLIC3, TDRD5, S100A10, TMEM108, PLEKHG3, SATB2, DPP4, ACKR3, PRXL2A, FOXQ1, AMOT, EVA1A, HOXB2,
FRK, ACER1, APBB3, CDIPT, LPAR1, HOXD8, PLSCR1, DAB2, HOXD10, HADHB, SNCA, SHTN1, HOXA11, REXO4, CUBN, TFPI, DAD1, EHF, CRYL1, FOXA2, SRGN, GLUD1, SOX17, SMARCA2, MBD2,
ERRFI1, BAG2, HLA-A, LETMD1, CYP11A1, ZIC1, LAMC1, TAF11, SGK3, FXYD3, CMTM3, CAMK1D, SLC7A2, HMGN3, KDELR3, PIGR, ABHD6, DGAT2, RBBP5, ARFGAP2, DEGS1, ENY2, OAF, FIRRM, TMED2,
TFAP2A, TMEM45B, AKT2, SLC6A8, DDX4, OTULINL, LHX6, TIMM21, UBASH3B, EXTL1, TMEM263, RBM15, SLC6A11, IVNS1ABP, CMTM7, POU3F3, DUSP22, OSBPL3, HOXD11, TOMM22, ZNF711, EEF1AKMT2, HTR5BP, CCNY, NCOA4,
GATA6, ANKRD33B, CDC50B, PDGFRA, SLC35G1, TRIM6, HOXD1, HOXC10, GRAMD1C, CYP26A1, ABHD16A, RBM43, GJB3, EPHB3, ECHDC2, CDC5L, BLOC1S6, SGPP2, DDX25, NEK7, HOXB4, HSPA12A, FLRT3, F2R, CAPN2,
MESP2, RHOBTB3, BOLA3, GATA4, NDRG3, SP110, KLB, PITX1, RFTN1, HOPX, TPST2, TBX20, CKAP4, SLC25A32, ACAA2, ABCB6, COL4A1, LSR, CAMK2A, SPIN4, AMACR, TEX11, CLIC5, HAND2, RHD,
NPPB, SGPP1, MTMR11, BEND5, ERP29, TSPAN1, RNF182, DBI, PLA2G12B, SYN3, DUSP9, TDRD1, PTH1R, MRPL13, TBX15, GPA33, HDGFL3, NFIX, RNF32, FGF3, EML3, HRK, AGPAT5, KCTD1, BMP2,
FOXA1, GALNT3, LRRC8E, MYO7A, WNT11, ELOVL6, ACAA1, EID1, BOLA2, NOSTRIN, TNFRSF21, BAZ2B, KCNJ4, KIFC3, PLAC8, DAP, ZFX, TM9SF2, PLAUR, TRPM5, MPZL2, SPARC, FBP2, DCLRE1A, LIMCH1,
SLC32A1, SLC25A48, HS3ST1, SCGB3A2, ZNF148, FUT1, MGLL, CPE, POLE3, SLC30A7, KLHL15, DPP8, RAB27A, ST6GALNAC2, MRPL42, LNX1, NUDT4, LHX2, HERC4, PTPN9, ELK4, COPS9, NEDD9, SPTSSA, MORC4,
BLVRA, RPL17, BRAF, COMMD8, ERH, SERTM1, SNRNP48, HRH1, TWF1, MEF2A, MPZL3, B4GALT1, DIPK1B, KALRN, TMEM64, FRRS1L, ATP5MK, CPM, KANK4, IHH, GJB5, TIMM44, CHST10, RBX1, LEPROTL1,
CHMP7, OBI1, NCBP2, PFN4, IL22RA2, TNFRSF11A, PLBD1, COMMD3, MAPT, XIAP, RAB20, COBLL1, F11R, ARL2, DNAJC27, PLCXD2, ZNF280B, DUSP4, CES1, SNX24, TWIST1, HNF4A, NR2F2, PDE10A, ARHGAP20,
LRP2, STX3, SLC36A4, FAM217B, IGF2-AS, TMEM151B, ASB8, FOXJ2, MPPE1, ZNF275, AP1S1, CTSC, SLC7A6, DUSP10, PGLYRP1, HMX3, JCAD, POP4, SLC35A2, KIF26A, LGALS2, PHLDA1, TAF7L, ABCC8, NCKAP1L,
SLC41A1, HDLBP, KLK10, PRKCI, COL4A5, PHKG1, PACC1, HOXD9, HOXC6, DMRT3, RLBP1, PODXL, TRMT9B, HOXC8, ZNF706, GEM, S100A11, DGKK, LGALS9, ISLR2, FHL5, YJU2B, GABBR1, ESX1, IFT38,
ST3GAL6, LATS2, PTPMT1, SAR1A, CBX8, POGK, PDE9A, SEPTIN7, TMEM109, CCNT1, SDHA, TMT1A, TLE5, ROMO1, ARF6, KRTAP9-3, HNF1B, STX18, FNDC7, UBE2L6, RAB17, SMIM11, RNPEP, ANKRD1, NHERF1,
PPP2R5C, RNF17, ARHGAP10, FYRD1, SLC51A, SYT6, ARHGAP17, KLHL2, SYCE1, VCPKMT, CDPF1, ALX1, CYP2R1, HKDC1, AP2S1, SBSPON, MYOZ2, TMOD3, HMGB3, HAL, EBF3, GOLT1A, TNS4, BAMBI, PRKAR2A,
GABRB1

Decreased expression (600):
NEUROD1 SEMA6A GDF15 IFITM3 CEBPG NAV2 MYBPC2 NCBP3 SBNO1 LSM12 ING3 MEG8 SSU72 ATL3 STXBP1 CYTH1 BMF FBXO41 SELPLG LTB IL1R2 IER5L TMC6 NECTIN3 UTRN
MDM2 PNLIP TTYH2 GBP3 DENND6A SUV39H2 DNAJB5 UTY PIM1 RIMKLB MBTD1 KNG1 MEG3 OTOF SPTBN1 GNB4 CDS1 GPC4 ADAT1 LDHD DPP7 ARHGDIA GAREM1 RAB40B SNTA1
C22orf15 TYK2 ANXA6 ZMAT2 CHD2 DZANK1 VCAN ZNF365 GALNT6 MTX3 NCF2 DHX16 RNF135 FOXP1 SLC5A3 VARS1 CCT8L1P DHX40 ZNF563 GAS7 CKB PSME4 SGIP1 SNAP47 DCBLD2
ARHGAP27 TEK TUB DNAJC5G TTPA CLCNKB SMS CAMK2N2 PRTG ENG SLC1A4 RAD50 SMTNL1 PPP3R1 P2RX3 PSMD11 CA6 ARHGAP39 UBXN2B NBN SLC39A12 LIMD2 PDPR AP1S2 MAP3K3
CLEC1A ATP1A3 ADAP2 MARCKS ZNF717 IMPACT BCAM MEST FAABTP UBALD1 ABCF1 TCF7 LIN37 MID1IP1 MOV10 SLC43A1 TEFM ST8SIA3 TCEAL7 RNF138 UBASH3A SYS1 TRAF4 INTS2 CUL4B
ATOX1 CA5A KIF13A GPRASP1 USP50 TADA2A TYW1 DHTKD1 BTBD17 CDK5RAP3 TSLIG3B DLL1 ATP8B3 NMRAL1 H2BC27P PLEKHA4 FBXW9 CCDC160 SOX4 FAM133B NFE2L1 FN3K ARMCX1 PRRC1 ZBED5
MYLK2 FGF1 EML4 ACLY TTC19 C9orf152 CORO7 MORC3 GFPT2 RAB11B PPM1D APLP2 PTPRO KIFBP INO80E HDAC9 LARS1 NAA11 IQCJ-SCHIP1 EME1 TCFL5 RAB33A KCNK5 MAGOHB CCDC25
FBXO15 PSMB6 SF3B2 DPPA4 WNK1 ZEB1 HSF2BP NF1 NEGR1 PSMA8 USP32 PPP2CA CADM2 EMILIN1 FAM110B CBX5 DYNC2I2 ATP13A4 EIF4G2 CLEC14A TUBA1A RAB34 STK11 MAT2B HAPLN4
SLIT3 DLGAP4 H2AC25 INO80 GABRB3 BAHCC1 CSTA ECRG4 H3C11 ACTG1 MAP1B RUFY3 DDIT4L RAB23 ZNF260 FAM167A SLC28A3 USP28 IMPG1 SGSM2 KDM5B FARP2 SNX13 MTMR3 CDADC1
BECN1 PLEKHG1 RNF187 THAP2 YPEL1 SAA4 CYP4F22 KIF12 CPSF4L WSCD1 KBTBD11 CEMIP2 HECTD3 NUP155 MSANTD3 PISD DDX19B C2orf80 SEPTIN3 PDE7A GNA14 UTP18 PHKB MCM10 TTLL9
PRPSAP2 DKC1 ATAD5 TXLNG ESS2 ACTN3 ZNF318 MYH7 TBC1D30 PRPF39 TAGLN3 ADK KIF2A ANKLE2 MVB12B DUSP18 HRG ZNF569 SCRN1 SAP30 GNG3 TM7SF3 ZNF770 NLRP14 SORT1
RASAL2 PIR IDS MAP4K4 NIPSNAP1 EVI5 RPTOR APH1A GTF2A1 LIG3 USP11 IL17RD CDR2L DRG1 SLC4A11 MACF1 ELAVL4 MAEA NUDCD3 DNASE2B OAZ1 PBX4 RASAL3 DTX3 FLOT2
MLANA DCAF7 MSRA RNF122 ASXL1 GIT2 HIVEP3 RESF1 DTX1 HECW1 IL36G FRMD5 ACTR3B SEMA3E RNF166 LIMK2 COMTD1 CDK5R1 EIF4EBP1 MYOT YIPF7 BTBD2 ARMCX2 TTBK2 KCTD3
PI15 MAP3K4 SRL PCSK2 CERS1 DPYSL3 PPP1R8 C19orf67 EFTUD2 FLNA NOVA2 CTNNBIP1 RNF144A BIRC6 KCNJ10 MCM3AP SLAIN1 POLR2F ELL PCLAF TP53BP1 FZR1 SMG6 PPP1R16A FCAMR
CRLF3 CYP3A5 AGL WIPF2 NDN SINHCAF TENT5B ILF3 TET1 WWC1 TMEM184C LGI3 STAM MCM5 MATN1 UBN2 AUH FAM193B CD99 HMGA1 BRF2 IGHM DDX3Y VIM TMPO
STMN1 MIIP SS18L1 HSF2 KRT12 PTCH1 PRMT8 CHAF1B GSTA4 MTNAP1 DDIT4 GPT2 BBC3 ODF2 TRIM37 NUDCD2 CSNK2A1 FBXO33 C1QBP CYLD CD8B TM9SF4 RTN4 AOAH DIAPH1
NSMAF KDM1B RBL2 KDM5D CSN3 CLXN ENTPD7 GNL3L KANK2 PLCB1 SFI1 DTNA WFS1 NXF3 TNIP1 WDR37 SPIRE1 MKRN3 SLC20A2 ST3GAL3 TTLL13 ADD2 CFAP100 EPB41L2 IRGQ
CDC50A BRI3BP EFHC2 EIF5 SMARCC1 NHP2 GPR135 MRPL22 VEGFD ABI2 ATP2B1 PODN PLA2G6 SUMO1 ESAM KLHL22 KRTCAP2 TTC36 MYD88 MRGBP CD200 C1GALT1C1 RSAD2 TFRC TST
NDUFA10 ZBTB32 ADGRL4 RAB5IF SIRT5 OAZ3 PGA5 ETS1 LACTB2 TERF1 CISD3 MFSD1 CCDC93 COL4A2 SURF4 SIRT2 RNASET2 SLC25A31 MNX1 CRTAC1 RGL1 FZD6 HOXA5 OSR2 HS6ST2
HORMAD2 B3GNT3 MDH2 ATXN7L1 ADIPOR1 GJC3 BID PGAP6 RIPK3 PARP6 RAPGEF3 NUDT7 ZBTB7B CCDC158 IRF9 STEAP1 AMN CREBZF PRSS35 SSTR3 MKRN2OS SLC40A1 NIBAN1 SIX3 YAF2
FLRT2 TEAD4 NR4A2 MICOS10 RTN1 VSTM5 ABHD13 KCNK6 ERCC2 GALNT4 CDC42EP1 RNF2 PKHD1L1 TDRD9 TRIM44 LARP6 DHDDS PRDX4 TMEM26 TMEM185A DYNLT2 GNG10 AIRN E2F6 FGFR1OP2
DNA2 GCNT3 ARPC5 MTUS2 DDHD2 CBLC BHMT2 SLC13A5 OAS1 PDGFA GPC6 PDK1 RGS14 EPS15 HINFP MRPL9 IL36R SLC16A7 DKK1 MMGT1 COMMD7 RABL6 ZDHHC23 AP1S3 ARX
SOX7 FOXG1 HOXC13 HOXA11-AS GUCD1 IAH1 M6PR FEZF1 DISP3 BFAR RPL13 ID1 FUT8 RIC8A FILIP1 SLC45A3 RTCB LLGL2 LY96 KIRREL1 GALNT15 TMCO1 BZW1 RAB29 TATDN1
C14orf39 GLIPR1 ARMC2 TPPP3 EOMES CINP GSN FAR2 ADAM10 NDUFB2 DCBLD1 AGBL3 MEP1B CTDSP2 SYDE2 LZTFL1 PPIC DUS2 SIKE1 RELL1 ELMOD3 ARIH2 RGS20 HSD3B1 GSC

Gene set: rnf2_20123906_mouse_embryonic_stem_cell_lof_mouse_gpl1261_gse19076
Study: GSE19076
Link: http://www.ncbi.nlm.nih.gov/geo/query/acc.cgi?acc=GSE19076
